Gene set: MKI67
Species: Homo sapiens
Database: Harmonizome dataset CM4AI KOLF21J CRISPRi Gene Perturbation Atlas
Description: marker of proliferation Ki-67. This gene encodes a nuclear protein that is associated with and may be necessary for cellular proliferation. Alternatively spliced transcript variants have been described. A related pseudogene exists on chromosome X. [provided by RefSeq, Mar 2009] (NCBI Entrez Gene Database, 4288)
Set type: gene perturbation
Association: gene-gene perturbation associations by differential expression of gene A following perturbation of gene B
Measurement: gene expression by RNA-seq

Increased expression (184):
KLHL30, SCG2, OR8A1, SLC16A11, TRIM10, PCDHB6, GLYAT, CLEC19A, CXorf65, USP26, SLC6A4, CAPN14, RS1, GRXCR1, KLHL35, XPNPEP2, TMPRSS11E, PDE6C, NYAP2, DAPP1, MEI1, MFAP5, SMIM5, MEIKIN, TRIM42,
GMNC, S100A1, NAA11, CRYGA, TBATA, KHDC3L, RGPD4, C19orf67, GPR26, MYOM3, TCAF2, OTUD6A, CYP4F12, NOTUM, C3orf22, TMCO5A, SERTM2, YIPF7, ROPN1B, ALX3, CFAP97, STMN4, APOBEC3A, TMPRSS6, SPAAR,
GBP6, NECTIN4, CFAP276, GARIN3, H1-8, CFAP97D1, CCN5, LHFPL6, TCIM, ASDURF, PAPOLB, GCSAM, CD70, LSP1, FAM186A, C1QTNF1, LEF1, TLR4, ZNF575, ANXA13, CALCA, MYOT, INSRR, HTR3C, PRDM7,
PRG3, ROPN1, ARMC12, RGS21, CDSN, NPFF, PCDHB11, CFH, GOLGA6B, HMGCS1, F2RL2, F2RL3, FAM177B, AKNAD1, CPA4, TREH, KLF2, ANKRD60, MAGEF1, MORC1, ENDOU, KCNK4, OR56A4, TESPA1, HSD17B13,
ANKRD65, PSKH2, NUPR1, PGR, PSMD11, KCNA2, IL27, C1orf185, TTC28, GOLGA8K, KRTAP2-2, IZUMO1R, NOBOX, VWA3A, COMP, KLK11, EGR2, TPPP3, SERPINB8, CTSF, PRTN3, MCIDAS, TSPAN32, PLGLB2, STEAP4,
ADGRF5, NWD1, LRRC74B, TMEM86A, WARS2, ZBED6, PPP1R9A, ANXA8, PPP1R3A, AGBL4, ADRA1B, NUTM2A, TGM7, FIGLA, CORO6, RUFY4, TMEM52B, SPNS3, CARD9, OR14A2, ADIRF, NPC1L1, TMEM184A, TMEM272, ELMOD1,
SACK1B, EDIL3, POC1A, SAMD3, INKA2, PPIG, NRG1, GNB5, GPR37L1, CCR3, DDB2, CALR, SPIN1, SNX21, DIAPH3, DOCK3, TENT5D, NUDT5, KREMEN2, EIF3M, SRFBP1, TUBA1C, HNRNPA3, GABRE, LPCAT4,
ZNF20, GCSH, GNL3, DUSP1, RBM39, ZNF713, USP45, QPCTL, ELAVL1

Decreased expression (98):
SYNJ1, SLC24A4, MAPKAPK5, KIF13A, AZU1, NME8, FAM178B, RARA, INKA1, SPON2, OR2AG2, MRGBP, ZNF630, AGRN, ADRA1A, LTB4R, DHDH, ZNF554, MSN, NLRP7, SERPIND1, FGF4, C1QL3, LOC124906010, TFPI,
DAND5, LYVE1, ST8SIA4, NPIPB8, POU2F3, COL15A1, CTXND1, GBX1, CFAP100, SERPINB3, CSF1R, IP6K3, COL9A2, EIF2S3B, VSTM1, TRPV5, BTLA, KCNS1, ZNF703, GLUD2, RSAD2, SPEF2, ZNF34, TSTD2, ARL16,
OR1F1, STARD3NL, FAAH2, HTRA3, EVI2B, PKP3, CBX4, TADA2B, DCAF10, COL4A1, ZNF79, HEXB, TXNRD1, NGF, MYL5, STK31, SLC39A11, C1orf50, ZFAND3, ZC3H14, ANXA11, DNAJC27, NDUFAF7, PCNA, NPIPB13,
VASP, ENPEP, MKI67, ABTB1, ADCY10, YTHDF2, CD99L2, SPATA33, TUBG2, MIGA2, ME3, ZC3H12B, SLC37A3, HNRNPUL2, STRA6, SLC2A8, URGCP, HOMER2, MEX3C, PROZ, ART3, CFAP61, STK39
